# Elevation Gprc5A Vnn-1 Oxidative GSE86895 1

Organism: Mus musculus
Source: Enrichr library RNAseq Automatic GEO Signatures Mouse
Set type: genes differentially expressed between conditions of a GEO RNA-seq study

Up-regulated or higher (250):
Tenm2, Clec2e, Lama5, Rhbdl1, Gjb3, Mast4, Hspa1l, Lss, Sox15, P2ry4, Zfp512b, Setd4, Kera, Gas2l1, Ifitm10, Ackr3, Vill, Tnfrsf8, NAT6, Esrp2, Foxe1, Igsf3, Bcl2l13, Cobl, Pan2,
Nrbp2, Dlk2, Vstm5, Gm44245, Eya2, Pla2g4f, Fat2, Zfp984, Isl1, Ntm, Tmem125, Adam8, Lars2, Scrib, Has3, Agrn, Gm4353, Tspan11, Vangl1, Ovol1, Calml3, Aunip, Crybg2, Vwa2, GM17615,
Nrtn, Large2, Furin, Col20a1, Psca, Bambi, Emp2, Skint1, Slc66a2, Dsg3, Tmt1a3, Slco4a1, Rhbdf1, Adgrg6, Celsr2, Ahnak2, 9930012K11Rik, Sema4c, Stk38l, Snx11, Nbeal2, Skic3, Gprc5a, Ncmap, Slc34a2,
Acp3, Rpl35rt, Sesn2, Atp11a, Itpkc, Efs, Map3k9, Casp14, Plekhn1, Kifc3, Gpam, Slc16a11, Adgrl2, Zcchc14, Wnt7b, Trp63, Tjap1, Rgl2, Slc16a13, D030025P21Rik, Ptpn13, Mgat5b, Vps37d, Sntb2, Col17a1,
Adh7, Nppc, Dmp1, Sh3pxd2b, Fam184b, Vnn1, Selp, Krt5, Slc27a1, Cdcp1, Slc35f6, Ubb-ps, Gpr87, Ano9, Adgrb1, Gm28042, Nmnat1, Arhgef37, Aopep, Mpp7, Ece1, Amotl2, Tmem132c, Olfml2a, Adgrg1,
Slc22a17, Als2cl, Klrb1b, Has2, Itprid2, Zfp7, Krt15, Glis3, Hyal1, Oplah, Scap, Zfp692, Mcc, Pcsk6, Erp27, Sack1f, Prlr, Fastkd3, Rab6b, Mthfr, Ankk1, Tcaf2, Upk3bl, Epha4, Eps8,
Acap3, Sack1g, Mgp, Plxna1, Vsnl1, Mocs1, Rcl1, Onecut2, Lrrc78, Ltbp2, Epha2, Slco5a1, Dyrk3, Tyro3, Zfp991, Prrg4, CCL21C, Ulk1, Ptprs, Sack1c, Brinp1, AC152063.15, Tmem79, Lgr6, Serinc2,
Lpar3, Skint3, Ppfia3, Adam28, Rasl12, Rabggta, Sidt2, Slc5a9, Kcnk10, Fbrs, GM15662, Pdzd2, Epn2, Iqank1, P3h2, Fam110a, Trim62, Pusl1, Notch3, Mill1, Calcb, Tns4, Sele, Enpp3, Fbxo44,
Ripk4, Zswim4, Bnc1, Eno1, Nol9, Acer1, Arhgef19, Sipa1l2, Lgals7, Lin7b, Klri2, Tmprss13, Dpyd, Clec2f, Plch2, Tlcd2, Art4, Abcc4, Pcyox1, Rims2, Sema6b, Osbpl3, Map2, Entpd3, Usp43,
Plekhg3, Hr, Tent4a, A530064D06RIK, Cptp, Pprc1, Ankrd28, Osbpl5, Tpcn2, Ppbp, Cdc42ep4, Col7a1, Padi1, Col8a1, Smo, Notch1, Ndor1, Miip, 2410002F23Rik, Tead3, Ptprf, Gfod1, Fras1, Lypd2, Bok

Down-regulated or lower (250):
Rasgrp3, Snrpn, Septin4, Aif1, Spn, Flt3, Septin1, Ighv5-6, Ighv5-15, Ighv3-4, Srpk3, Nap1l3, Ighv4-1, Gm13092, Kdg4, Tafa3, Gm10359, Irag2, Rps29, Gimap1, Ndufa9, Ncf1, Apol10a, Ighj3, Lsp1,
Rsph3b, Prdm14, Ighv5-16, Igkv8-16, Igkv4-79, Cd48, Arhgef6, Hmga1b, Ighv1-85, Snapc5, Fam162b, Atp5f1e, Ubl5, Gm9794, Gimap4, Igkv6-17, Txn1, Hebp1, Gm13736, Cox20, Ndufa12, Ube2n-ps1, Ndufa1, Zfp133-ps, Cd2,
Ighv12-3, Pin4-ps, Cited2, H2-DMb1, Gm14308, Xlr4a, Cd74, Col6a5, Igkv16-104, Rnase6, Smim14, Fam78a, Polr3gl, Ighg2b, Psmd10, Ighv2-5, Igkv6-32, Calm2, Vps45, Ighv1-47, Igkv5-39, Ndufc1, Gm3555, Mef2b, Ighv1-61,
Hmgn5, Ighv1-84, Igkv4-61, Ighv1-52, Ptprcap, Agpat4, Igkv4-91, Tbc1d31, Etfrf1, Igkv1-88, Igkv13-85, Ighv1-26, Gm8186, Stab2, Ppm1m, Lilra5, Mxra7, Eno1b, Rps21, Igkv5-48, Clec12a, Gatm, Igkv8-28, BC002163, Slc27a2,
Fh1, Cox7c, H2-Aa, Gimap3, Rragb, Rnf130, Gm4149, Bloc1s1, Lat, GM13225, Ebf1, Fkbp2, Mthfsl, Sap18b, Cd3d, Ighv1-58, Ighm, Igkv8-24, Dipk1a, Plaat3, Serf2, Ppp1r35, Gdf3, Ighv6-3, Cyp4v3,
Smim10l1, Cox6c, Ighv8-12, Otulinl, Gm4332, Rpl36a-ps2, Trac, Gm44420, Scgb2b17, Crebl2, Pik3c2g, Zfp773, Sdha, Igkv4-50, Tifab, Gimap6, Igkv2-109, BC051019, Ighv14-3, Satb1, Ighv1-72, Gm12481, Trappc1, Ighv2-9-1, Mrps21,
Foxp3, Slc28a2b, Zbtb8os, Ppp1r11, Lsm14b, Stambp-ps1, Atp5mf, Decr1, Cd63, Gm12671, Arl11, Ighv5-4, Ly86, Ndufs6, mt-Nd2, Duxbl1, Gm10036, Ighv1-5, Zfp969, Adprm, Ndufb3, H2-Eb1, Mzt2, Gm10241, Igkv4-68,
Rpl37rt, Slc9a7, Ighv1-55, H2-Ab1, Mfap1a, Ighv1-18, Lst1, mt-Nd4, Uqcrq, Ndufc2, Hint3, Ighv9-2, Zfp575, Zfp993, Rsph1, Erlec1, Mrpl42, Igip, Xlr, Iglc3, Pnkd, Rpl17-ps8, Gm1818, Akr1c19, Igkv1-133,
Parvg, Hcls1, Dlk1, Rps19-ps3, Rpl35, Ighv1-64, Ighv1-59, Ighv10-3, Trmt112-ps2, Limd2, Rcsd1, mt-Cytb, Dynll2, Rep15, Pde9a, Igkv4-74, Edf1, Ighv1-71, Cd3e, Ca8, Igkv8-19, mt-Nd4l, Exd1, Cd3g, Gm2026,
H2-DMa, Cxcr3, Slamf6, Rnaseh2c, Rpl38, Prg2, Ppp3cc, Kcnj10, Catspere2, Plbd1, Coro1a, Klra17, Clec4a2, Igkv15-103, Ighv5-17, Pqbp1, Ighv9-3, Ighv7-3, Cd6, Acyp1, Cd27, Ighv2-2, Igkv8-30, Ighv3-1, Igkj5

Study: GSE86895
